# BRD-K03063480_PF-477736_MDAMB231_24_h_3.33_um

Organism: Homo sapiens
Source: Harmonizome dataset LINCS L1000 CMAP Signatures of Differentially Expressed Genes for Small Molecules
Set type: small molecule perturbation
Association: gene-small molecule associations by differential expression of gene following small molecule perturbation
Measurement: gene expression by L1000 assay

Increased expression (23):
1060P11.3, AARS1, ABCG1, ASNS, CD55, CLDN10, DDIT4, DEPTOR, DUSP6, GABARAPL1, GARS1, ICAM1, MXI1, NTS, PCK2, PEG3, PHGDH, PSAT1, SLC16A1, SLC16A6, TFPI, VNN1, WARS1

Decreased expression (11):
CENPU, DTL, EFNB2, FABP7, FXYD5, GATA3, IFI44, LTF, REEP1, RRM2, TIMP3
